Gene set: BC-54-ON71_0.1uM (part 1 of 2)
Species: Homo sapiens
Database: Harmonizome dataset NIBR DRUG-seq U2OS MoA Box Gene Expression Profiles
Description: Dose=0.1uM, CID 9958520, Reported to be a general HDAC inhibitor targeting HDAC1, HDAC2, HDAC3, HDAC4, HDAC6, HDAC5 (Novartis, 9958520)
Link: https://pubchem.ncbi.nlm.nih.gov/compound/9958520
Set type: drug perturbation
Association: gene-drug perturbation associations by differential expression of gene following drug perturbation
Measurement: gene expression by RNA-seq

Increased expression (1241):
MT1E, CYP4F2, MT1X, PRDX1, MT2A, SLC25A21, IRGM, CLU, PLK5, ISG15, CYP4F3, GAST, EEF1D, MMP10, NEFH, TMPRSS9, SQSTM1, RPS18, CSF3, CCN2, RPL3L, TIMP1, MMP13, EGFL7, CNOT6,
RPS5, PHLDA2, CHGA, MT3, DNAJB1, RPS10, DISP3, RPL18, TNFSF9, HBA2, CPA4, MMP1, SHD, PLIN5, RRM2, RPL28, UPP1, HPCAL1, RPL8, RPL18A, PLK3, PRR20G, RPL35, COX6A1, FAM89B,
NOSIP, PIKFYVE, VGF, ZNHIT1, RHOB, POLR2L, BTBD17, MRPL13, AVPI1, ATP6V0B, ATP1B2, GNB1L, IFI30, PIM3, STMN4, GPX4, SREBF1, CKB, DNAI1, RPL19, BAIAP2, ATG101, RPS21, RPL27, PAEP,
MAP2K3, LOC112694756, NPPC, MSRB1, RPLP2, SRXN1, DUSP12, TCN2, ELOB, SERTAD1, UBA52, FTCD, DNAH3, MICA, RPL38, RPL36, IER2, RPL23, DYNLL2, HSPA1A, RPL29, ACOT7, TMEM205, MKNK2, SLC2A3,
SDC4, IFT22, TUBB2B, CTSB, C11orf86, ASMTL, ARL14, SEC14L5, HBA1, SERPINE1, GAL3ST1, ARC, RPS2, TUBB2A, OAZ1, FRG2, PGPEP1L, ARL4D, JPT1, PRPH2, CGREF1, NXF1, MT1H, CBX4, TENT5B,
NDUFB10, OSER1, ANTKMT, RPL26, CBR1, PARP16, FLNC, MT1G, AREG, RNASEH2A, DCXR, C19orf81, EIF3C, IER3, GSTP1, SBSN, ZNRD2, NR4A1, DUSP2, EHD1, ELOF1, MDH2, CCDC85B, CCL20, RNASE7,
NDUFV1, TUSC2, RPLP1, KLC3, RPS19, TRIM15, BOLA2B, MCL1, GCAT, C11orf96, ATG4B, ARID5A, RPS15, GADD45B, RPL9, SCRT1, HMGCS1, MAFK, BLVRB, CRK, MRPL41, EIF4A3, COXFA4L3, SUPT5H, CALN1,
CSRP1, MAP1LC3B, EIF3L, CDPF1, TUBA4A, DDIT3, REEP6, PNPLA2, BIRC3, FOSB, HES6, IL11, CRYM, SERPINB1, COL26A1, AAMDC, MCRIP1, TXNIP, ARFGAP1, TGFB1, CARHSP1, SYP, FAU, PPY, RPL31,
RPL11, CLEC11A, CEMIP, PLAT, MT1F, RRAD, SIRT7, CYP1A1, RPS28, AQP3, ATG2A, MRPL55, INSIG1, PCSK1N, PLAUR, SUN1, LRWD1, PSMG3, DAGLB, ARL14EPL, RBBP6, UBB, GOLGA7B, CEBPB, PMM1,
TUBB4B, TPI1, RPS9, THEM6, KLF2, TTC9B, C11orf24, RSL24D1, PCMT1, ZFP36, PLCD1, MED29, NTMT1, RNF114, HSP90AA1, PCID2, ARID3B, POLR3H, GGA1, RPL37, DUSP5, ZFP90, KLHL21, PTPN1, NUDT22,
CSRNP1, NAA38, UBL5, APEH, TXNDC17, PAG1, SYNGR2, ASB6, GABRD, EZR, RHBDD2, PI3, SOD2, RPL36AL, MAFF, RPS24, CHMP1B, LCMT1, SIGIRR, TOMM20, NEURL3, CDC37, TMC8, ACTN2, RPS13,
SLC25A4, DEF8, NDRG1, TACC1, CYSRT1, MYL12A, BIK, TOR1AIP2, RGS16, PPP3CA, SNN, NEFL, PLIN3, CRISPLD2, ADRM1, GM2A, PPM1J, SNX8, ATF3, TRIM9, PEX16, GPAA1, SLC9A1, RPS16, GRIK5,
NR4A3, METRNL, CCS, DUSP18, KATNB1, EMD, SELENOM, INTS11, PTX3, CDH15, CHLSN, KCNQ2, AFTPH, METTL23, RPS25, POLR2H, ID2, VDAC2, CKS2, WRAP53, SNAP29, NEDD4L, HAP1, TPT1, ELF3,
ZNF669, EFNA3, EHBP1L1, TRIB1, COPE, AADAC, GALK1, GRN, TMEM198, C7orf57, AAK1, TIMP2, ARG2, TNFRSF10B, EIF4EBP2, RPUSD1, CHST8, JMJD4, FAM53C, BRD2, ACSL3, LPIN1, RNF138, NANS, SNAI1,
CARD19, RHOF, PFDN5, SPTAN1, CIAO2B, GSTT2, CITED2, RPL27A, SLC2A14, HEXIM1, DPM1, BBC3, ACOT2, TMEM141, HID1, HMOX2, NKIRAS2, RND1, UBXN1, BOP1, CDK2AP2, SLC5A10, ETV5, UFD1, TMEM256,
NGFR, TALDO1, PGF, PTGS1, NFKBIE, ING1, A1BG, HDAC5, ATP6V0D1, KRT17, SOWAHC, DGAT1, GCNA, POP7, SAT2, R3HCC1, GTF2B, PRKCG, COX4I1, MRNIP, SPSB2, MIDN, DHDH, SF3B5, BAMBI,
RPS27, TNFRSF12A, CAMKV, ADCK5, TAGLN3, FOS, KIF3B, EIF3I, CSKMT, ZNHIT2, ALAD, ROPN1L, NDUFV3, ATP5F1D, OTUD3, EGR2, SPAG9, CIAO1, RPL4, GMNN, CYTH4, MAP1LC3B2, RFPL4AL1, GCDH, PIGH,
HES7, RAB3A, CRTAC1, TUFM, PSME2, DHRS2, MRPL36, PTPRH, GDE1, SNRNP25, FAM43A, PPP1R3C, IRF3, SELENOO, NFIL3, FBL, SLC6A3, APLP2, CD320, DENND3, NCOA3, ERN1, OLFM1, CXCL8, SAP18,
POTEJ, ABCA7, SLIRP, RNASEH2C, ROGDI, PRMT2IP, CDKN1C, HMGA1, ARRDC4, ZNF114, EXT1, MSX2, HPCAL4, NIT1, UBL7, SLC6A8, PLEC, CEP131, TBC1D16, ASL, MICALL2, JUND, BRMS1L, HMOX1, MAST3,
LYPD3, STX10, ZNF540, NLRP4, TECR, C19orf73, GNG7, ZNF280A, OCEL1, TNFRSF9, PLA2G15, ZMIZ2, NFKBIA, RDH8, VAMP1, COX5A, ZC3H12A, SYN1, IPO13, RAET1G, JMJD6, NDUFB7, EXOSC4, CLDN6, CDK5RAP1,
MRPL40, NQO2, RPL10A, PELO, CDC42EP2, PARD6A, ABTB1, MAP3K14, GPS2, KHK, CEP19, EGR4, OTOP2, CHST12, ERRFI1, RELL2, YWHAG, ALDOC, CRLF1, ZNF90, TMEM177, TOR1B, BBS7, GRHL1, MFSD2B,
POU2F2, CCDC134, ETV7, UNCX, ETFBKMT, FAM229B, FAM187A, KCTD5, SOX8, SLC66A2, PAOX, HBEGF, HDAC3, CPT1A, FRMD8, CHRNB2, PER1, HRH3, SNCB, INTS1, SURF2, RPL35A, PHETA1, ARMC7, TMEM200B,
SMARCD2, TMEM59L, RNF31, PLEKHB2, FASTKD4, PDE4C, STAP2, UFSP1, KCTD20, POMGNT2, GPAT4, ACSBG1, AMDHD2, PHKG2, BCL10, MAPK8IP2, TPRN, PRKAR2A, ATOX1, OLIG2, IDH3A, APRT, KHDC1L, ZNF774, SMIM29,
IER5, ALAS1, RACK1, RAB24, LRRFIP1, DGAT2, VAT1, MFGE8, AKAP17A, ZNF526, MYT1, ZFYVE1, CLIP2, SLC8B1, RUNDC3A, ARHGAP26, ZNF581, STK17A, PPP2R5B, N4BP3, ARRB2, ZKSCAN5, TOM1L2, TINAGL1, AKIRIN1,
RAD51C, FBXO36, PSMD2, SIRAL2, SLC39A4, CREG1, CKMT1A, NAT16, OASL, BCAS4, LGALS7B, ORMDL2, UQCRC1, CALCOCO2, MARK3, ZNF296, SWI5, FBXO31, CIB1, TUBA1A, CYB5R1, TMEM145, RIMKLA, DNAAF3, YTHDF1,
ATP6V1D, PFKFB4, IGSF8, DAPK3, MAPK8IP3, LGALS3, STC1, C19orf53, IRF8, POLD4, RPAIN, TSPYL2, CLEC16A, INAFM1, TMEM52, RPL7A, PDCD11, BAK1, EPAS1, FSCN1, SLC30A1, NTHL1, ARID3A, FLYWCH1, TMEM120B,
ZFYVE27, RDH16, YIF1B, PSMB1, TPRG1L, ERCC2, RPL32, STAT3, COX5B, CABIN1, IL4I1, TTYH2, RFPL4A, RPUSD2, TTPAL, MSX1, RPL7, SLC16A3, TPPP3, MAMSTR, C2CD2L, STAT1, LRRC46, TUBB4A, PSMB4,
MIGA2, WDCP, SAR1A, UBE2QL1, ZKSCAN1, CHAC1, SMPD3, CABYR, NAPRT, ANKRD37, LUZP1, TUBGCP6, PACC1, ZNF394, HLA-A, ZNF557, NRBF2, MLF1, IFT27, SYNJ2, PYCR3, SYVN1, SSR4, INTS5, RAD54L2,
VASN, GDF15, EDF1, ZNF593, CNNM4, TMEM41B, CSRNP2, AFMID, ACOT1, RNF25, SACK1G, MAP3K8, PI4K2A, SLCO4A1, NATD1, FBXL15, TMOD1, MRPL10, TRNP1, ZMAT4, ZNF530, UBE2S, PRADC1, SPPL2A, TMEM208,
IGFBP1, MLXIP, ZDHHC11B, GSTM3, ABAT, HIF1AN, CRELD2, NDUFB9, ETFB, DBI, DRC5, SOX17, CD82, TBC1D17, WSB1, SLC25A39, SDHAF1, NR0B1, CHCHD7, RPS29, DRC9, LGMN, RBP5, CHPF, PLXNA3,
PHLDB3, TIPARP, COX6C, LCOR, ACYP2, SLC39A3, RPS17, PPP1R15A, IL6ST, PGM2L1, FCHO1, TRPT1, TULP3, PLCXD2, SUPT6H, MCAT, ZXDC, DNAAF2, DRAP1, ID4, SCO2, EPHB3, FOXK2, PUSL1, UBE2O,
OSBPL2, YTHDF2, YKT6, STARD5, PDRG1, TP53BP1, CCDC57, PLEKHO2, RASL10A, ORAI1, GMCL1, ALS2, TPPP, SPATA2L, SLC52A2, BRI3BP, UQCRH, ADRB2, RPL5, SYT5, ZNF10, WIPI2, NDUFA2, MPP2, KATNBL1,
ALKBH5, GCNT2, FOXO1, TSEN54, PKD1, CRIPT, LRRC73, BBS12, TMC6, POLR2J, BMP2, DSEL, COLEC11, ACHE, RMC1, WNT9A, RPL22, WDR54, ABHD10, SERTAD2, SYNGAP1, PPP1R35, B3GAT3, HS6ST1, TTLL3,
C2orf81, TAF10, ITGAM, LRRC23, SEC61A2, SCAND1, FXYD2, PPP1R1A, DNAL4, ESS2, SHB, RHPN1, IFI6, MAPK8IP1, ONECUT2, AKAP13, PI4KA, JARID2, NOL6, HLA-E, EPB41L5, LMTK3, ZNF324, TRAF4, SLC38A1,
MFSD12, RHEBL1, USP20, MED9, PMVK, SNRPD2, MAPKBP1, CNN1, KLF5, TMEM184B, MAN1C1, SEC16A, CACNA1G, MOB2, YPEL3, SEC11C, IMPDH2, ATP5MC3, NDUFA11, MTMR14, SLC35G2, DPF1, FHOD1, CHST11, THAP4,
CREB5, FZD5, MAN2B1, TKT, SH2B2, UBOX5, BEST4, TAF1C, BEX5, SPG7, RASGRP2, WIPF2, CD40, ZER1, NLRP1, SPICE1, BRAT1, PPP1R18, MYLIP, NFKBIZ, C1S, SUFU, PLEKHM1, HOXA5, EMC9,
CALM1, EIF4A2, SOD1, KREMEN2, CAMSAP3, EIF3K, CHTF18, EMC3, RNF24, POLGARF, SAPCD2, PUM1, ATP5F1B, EIF1AD, METRN, RHOT2, CCDC32, GTPBP3, FEM1C, SMAP2, GIPC1, CTDP1, C15orf61, ETHE1, HSPA1B,
PRDX2, BTAF1, TMEM151A, MMP15, NSMF, MIA, FAHD1, ISG20, NDUFA12, RPS11, PGRMC1, GADD45A, MXD4, ANKZF1, MPV17L2, ACADS, GFOD1, PSMA6, RPL13A, PRRT3, DNAL1, UNC5B, WDR44, PPFIA1, EIF2B2,
OPRL1, CALML4, RAET1L, UBAP2, UBE2L6, FAM107B, FCRLB, SLC35E4, CD55, CLSTN1, WDR73, RTN2, SLC36A1, FAM8A1, SLC26A6, TUT7, DYNC1H1, ASPHD2, KIAA0513, CASZ1, EXTL3, GBA2, KIF1B, AP2A2, PBXIP1,
GABBR1, CTAG1A, GMPPB, MED27, PLPP6, FAM222A, RPS27A, CHD4, PPM1N, NUMBL, PPAN-P2RY11, NDUFA8, MBD1, GPANK1, CBARP, PREB, NTNG2, LFNG, RTCB, GMPPA, OXLD1, RALGAPA1, ZYG11B, LMBR1, PFDN6,
DACT3, ACAA1, RPS15A, JSRP1, NDUFS7, CHST2, SORBS1, GRB2, RDH14, YIF1A, TFIP11, FAM91A1, CARS2, C18orf32, SLC25A11, ADM, FAM219A, APBB3, STK4, TMEM120A, ZNF782, RBBP5, ST6GALNAC4, KIF19, ATP6V0C,
GFPT2, SNAPC1, NHLRC1, RFX2, RNF216, SLX1B, NAA10, CLBA1, SENP5, CCNYL1, ZNF778, ZNF792, TIMM17A, UPK3BL1, RDH13, SAMD4B, HAS3, ZFP41, DOK7, WDR5B, PRKD2, CA13, TMEM41A, SEMA4F, ZNF480,
AGRN, KDM7A, SPANXN3, ZNF160, BAIAP3, HELZ2, DCLK1, SERF2, CHKA, SPNS2, ZNF416, DCTN3, CALCOCO1, UTP25, PPP1R12C, ZNF197, INKA1, TBCC, NDUFA3, RPL36A-HNRNPH2, SLC17A7, RNF181, RBM6, SPAG4, CD59,
EIF2B3, INPP5A, DHX16, LGALS1, ZFAND2A, RSBN1, D2HGDH, KRTAP2-3, EIF3G, FAM174C, CXADR, TRIM2, ULK1, SELENOS, TTLL12, C1orf52, SCNN1D, IL23A, QDPR, RGS3, GRTP1, IDI1, FBXO3, SYT12, IL11RA,
RELT, ZSWIM6, ZBTB43, LGALS9, TSLP, CCDC112, TAF13, SLC38A12, RPA3, BIN3, TRIM41, ATG16L1, RRAGA, LTB4R, DFFA, RPS26, NPC1, VPS8, EMC6, FGFRL1, ZNF211, HTRA2, NBPF15, FARP2, THRB,
CPEB4, EPHB6, SLC25A19, PSMA5, LMNA, TAOK3, SPOP, FERMT3, LSM11, CCDC184, PROC, PSMB9, ANKRD1, INPP5F, CA8, ATP6V1F, ZSCAN21, WDR83, GEMIN7, CPTP, MSL2, ZDHHC11, ASB8, ENO2, DENND10,
ZBTB48, NDUFC2, PITRM1, COL18A1, SUPT7L, TDRKH, KCTD11, BMERB1, WSCD1, BBS5, PRR5-ARHGAP8, PIGL, STX1A, RPS6, RGS10, RIMS4, MPC1, PORCN, BCL2A1, GCH1, COX17, FLYWCH2, C2orf92, MEF2D, UVSSA,
ZNF335, AGFG2, CXXC1, DLGAP2, ANKS1A, KLHL24, BUD31, PMAIP1, SIK2, GET4, CAPN5, GDF9, TEKT4, EGR1, ZNF623, SGSH, TUFT1, IL24, CLCNKA, COL5A3, DPCD, SKIL, CYSTM1, ATP6AP2, TMEM50B,
COLEC12, PAXX, CTSV, DHRS3, TOB1, ZNF701, HLA-DQB2, GMFG, INPP5K, GALT, SPNS1, CNFN, SEMA7A, KCTD17, NAT8, ZNF350, TM4SF19, YWHAB, TIGD3, ACADSB, ZCCHC17, ARHGEF18, RUVBL2, MALSU1, IL1A,
SPATC1L, MINDY2, TIMP3, RCN3, MPND, ACOT13, KBTBD6, BUD23, SLC30A3, TELO2, ARHGAP4, RIOK3, PPARD, REXO2, CREB3L4, AURKAIP1

Decreased expression (2523):
TRIP6, HDGF, SERPINH1, NNMT, AP1M2, CLPTM1L, DTYMK, TMSB4X, TUBB, CENPM, CDK4, TPM1, PCLO, RAB34, BIRC5, CMTM3, TYMS, PDLIM1, KRT81, GNAS, TXNRD2, LSM7, CRYAB, RAB15, MFAP2,
HSPB1, HRNR, FHL2, PDLIM2, TFDP1, MAGED1, KRT75, FUCA2, ANXA10, NME4, FSTL1, EDN2, KRT80, PHF19, NDUFAF8, SDC1, TAGLN, CCDC80, MDK, LOXL4, LOXL1, TUBA1B, SCARA3, STMN1, LARP6,
ARPC1B, PCBD1, ANP32B, HAPLN1, APEX1, RHOBTB3, CCNB2, BRK1, PSMB5, TPGS2, RHNO1, C1orf198, JTB, SRMS, PPP1R14B, COMT, IRAK1, NUPR1, YBX3, MICALL1, CKAP4, GNB1, ALDH3B1, TEAD2, CRTAP,
SPARC, CTSC, VOPP1, UBTF, MAGED2, AXL, UBE2C, NUCKS1, GSDMD, MARCKSL1, MTCH1, CENPF, TUBB6, ATN1, COMMD4, ZNF580, SNX5, SYDE1, ITGB5, CHRAC1, SPG21, MCM3, SMARCB1, SNX17, PFN1,
CAMK1, PMF1-BGLAP, CSDE1, ADI1, PHLDA3, NSD2, HNRNPD, NEK6, MARVELD1, GABARAP, USP5, HSP90AB1, RAN, HDAC7, EVA1A, TLE5, PKN1, TGFB1I1, EIF6, DDX54, SIRPA, MMP2, PLEKHJ1, CD151, DNPH1,
BABAM1, AMIGO2, ARHGEF40, SUMO2, CCDC9B, PARVA, TSPO, PPP4C, ERG28, COMMD7, COL16A1, C1orf53, KCNMA1, TMEM109, TMEM97, IGFBP5, CCDC102A, S100A10, AURKA, THY1, HAX1, TOP2A, AKT2, TRPM2, PEF1,
KCTD15, S100A2, ADNP, RBM3, HIGD2A, EMP3, TRIM16, CDK6, PYCR1, FIS1, C22orf39, MAF1, RBP1, TXNDC5, PTMA, ILF3, DDB2, CAVIN1, CHD3, HNRNPUL1, PSORS1C1, MYBL2, CCND1, PEA15, GTF3C6,
TBC1D5, LSM4, HDDC2, SYNPO, CALB2, CC2D2A, ANXA8L1, KIF20A, CDKN2C, CDK2AP1, SRPX, MCM5, BCAT1, RANBP1, CDCA8, CAPN2, BMP4, UBE2E3, ZWINT, RAB32, BEX3, EIF4G2, INPPL1, COL1A1, AK5,
GPC1, PXMP2, CKS1B, CDCA3, NBDY, MAGED4B, TMEM98, LIMK2, SLC12A7, JPT2, MRPS7, ARLN, SHISA5, PACSIN3, MSANTD3, DNAJC9, COX8A, DHRS4, STOML2, NELFCD, RPN1, DTX3, XRCC6, SCD, ANP32A,
PGM1, USF2, ANAPC16, LRRC41, ERH, SRI, KLK6, SUV39H1, SPATS2L, IFITM3, MELK, TGFBI, TCP11L1, MAPK12, DYSF, REPIN1, PTPN18, LZTS2, UCP2, CALD1, TNNT1, CAPNS1, RNF103-CHMP3, LYPD1, YDJC,
CTDSPL, ACKR3, KCTD14, PFDN1, MTHFD1L, CXCL14, SCRN1, CUEDC1, AP2M1, MBOAT7, UNG, SNRPC, ZC3H7B, RCN1, WSB2, NDST1, RCC1L, POLE3, MID1IP1, TSR2, SAFB, SUN3, FOXS1, SHMT2, MKI67,
FAM171A1, UBE2Z, SDK1, TLCD3A, BABAM2, ARF5, HNRNPC, NCF2, SSRP1, ITGAE, CCND2, CUL4A, NAP1L1, FRMD6, LRRN1, LMNB1, PSMD8, PLP2, COL4A2, GTF2IRD1, CNPY3, ERBB2, CNN3, HDGFL3, FOXM1,
MICOS10, SMYD2, IFITM2, ZNF467, DCTD, RAD23A, MXRA8, RAB43, SHCBP1, UBE2E1, CUEDC2, CPNE2, LAYN, DNPEP, RPS27L, NCS1, QPRT, PLK2, CMBL, GPC6, SELENOH, NUTF2, CSE1L, CNDP2, SZRD1,
YWHAQ, EPS8L2, FOXD1, URGCP-MRPS24, CISD3, GSTM4, CHCHD5, NPM1, STK25, HNRNPA3, ENO1, TNFRSF1A, DDX60L, PLK1, DNAJC5, GNG5, TACC3, ARID1A, FXYD5, ZCCHC3, TRIOBP, ANLN, C1orf216, GSDME, CAV1,
CTDNEP1, CHST3, SKA2, DLGAP5, PHLDB1, CFH, PCLAF, TSPAN4, HNRNPAB, CENPX, NOTCH3, TPX2, UBE2L3, TUSC1, BAX, CENPA, PGRMC2, FADS2, MED24, B4GALT2, NF2, SMG9, DDX17, ELAVL1, NEDD8,
GPX8, VPS72, TUBA1C, SMIM44, MGAT4B, ACTN1, PARVB, PCBD2, KEAP1, PRC1, SLC2A4RG, TIMCC, MED16, TNRC18, ITPA, F2R, RBPMS2, TMEM200C, VAMP8, AIFM2, MRPS18B, MCRS1, LASP1, TMED1, SPAG5,
TNS3, ADAMTS12, CCDC50, TRIM5, PNMA6A, MEPCE, PDIA6, IL18, NCOR2, ADD1, C1orf122, TAGLN2, MOV10, TP53, MMP24, PCBP1, NFYC, AKIP1, LTBR, METTL9, MSI2, UNC13D, RNASE3, RUSC1, RAB1B,
RBM10, DBN1, SUGCT, SYTL1, BOD1, BID, POLA2, MCM6, ALDH9A1, PTPRA, RBX1, PIANP, EPC1, SEPHS1, DUT, MINDY4, SMIM10L1, IFRD2, LTBP3, SOX12, MAPKAP1, RABL6, FJX1, KRT8, PSMB8,
PARP14, LTAP1, CDCA5, DAZAP1, HOMER3, ANXA3, DHX37, MXD3, TRIM58, POC1A, HCFC1, PLPP4, TAPBP, PON2, WDR18, TIMM13, MTA3, TMED4, CAPZA1, PIGT, B4GALNT1, NQO1, CBX5, SNRPA1, SDC2,
MCM7, PTPN9, USP40, BACE2, TRIM47, USP13, MFAP5, UBE2J1, YAP1, LMAN2, YBX1, FKBP9, EIF4EBP1, SERPINB6, EWSR1, FOXF2, COL8A1, PRELID1, EIF2AK2, RNF5, FAM111A, HMGB2, MYH9, SVIP, IFNGR2,
FTSJ1, CDCA4, WNK1, SEPTIN11, CCNI, TSPAN31, FEN1, NLRX1, TAX1BP3, BUB1B, MRPL9, SMARCD1, DHRS4L2, OGFRL1, FAM219B, RUNX2, UBAP2L, UFC1, MAB21L4, TNNT2, MRPS16, KCNH8, ARF3, STAU2, HRCT1,
CHST14, HNRNPA2B1, TP53I11, MRPL49, OST4, QSER1, STEAP3, EDIL3, KIF4A, SLC35D2, NDUFS3, CUX1, MAGEA8, SLC7A11, HMGB1, TSKU, NINJ1, DLG5, SHC1, IPO4, NONO, FANCD2, MAGEA3, BANF1, LMNB2,
MOB1A, SDR39U1, SPRYD4, PHPT1, FST, PARD6G, MYL2, CMTM7, NADK, RAB8A, VIM, XRCC5, ABLIM1, RNPEP, KIF2C, PHGDH, BCL7C, MPDU1, CBX1, HNRNPK, TTF2, TBC1D1, NUP62, RNF7, PSAT1,
SFPQ, PRRC2B, PFKL, RBMX, IDS, TMED9, C5orf46, RCC2, SMAGP, TOR3A, WNT11, VSTM1, MTHFD1, MAZ, PDXK, CREB3L1, RNASE12, VPS35L, TMPRSS4, GAS6, INTS9, PXDC1, LANCL2, TLN1, PRMT2,
MTHFD2, STARD8, S100A11, YWHAZ, KXD1, BAZ1B, DNAJC8, ARHGEF39, WNT6, WDR13, YWHAE, HINT1, SIVA1, KNSTRN, CSDC2, DPYSL3, TMED10, KPNB1, CTPS1, GPR176, NDUFS2, MISP, IGF1R, MAP1B, LIF,
TMEM106C, OLFML3, NT5DC2, FAM120A, CHCHD1, URM1, SSU72, MAPK1IP1L, ADAR, RAB7B, SUPT16H, GTF3A, PCOLCE, NIPSNAP3A, CERS2, TCF25, CDK14, VDAC1, FBLN1, DNAJC25-GNG10, NDUFA10, PPP2R1A, P3H3, TBC1D9B, IQSEC2
